Organism: Homo sapiens
Source: Enrichr library HDSigDB Human 2021
Set type: gene signatures collected for Huntington's disease research
Resource: https://www.hdinhd.org/

Genes (89):
- PIP5K1C (phosphatidylinositol-4-phosphate 5-kinase type 1 gamma)
- GRIN1 (glutamate ionotropic receptor NMDA type subunit 1)
- RALA (RAS like proto-oncogene A)
- USH1C (USH1 protein network component harmonin)
- PRKCI (protein kinase C iota)
- GRIN2C (glutamate ionotropic receptor NMDA type subunit 2C)
- GRIP1 (glutamate receptor interacting protein 1)
- PLCB3 (phospholipase C beta 3)
- GRM5 (glutamate metabotropic receptor 5)
- PPP1CA (protein phosphatase 1 catalytic subunit alpha)
- ARPC2 (actin related protein 2/3 complex subunit 2)
- GRIA3 (glutamate ionotropic receptor AMPA type subunit 3)
- ITPR2 (inositol 1,4,5-trisphosphate receptor type 2)
- PPP1CB (protein phosphatase 1 catalytic subunit beta)
- NPTX1 (neuronal pentraxin 1)
- CLTC (clathrin heavy chain)
- AKAP5 (A-kinase anchoring protein 5)
- ATAD1 (ATPase family AAA domain containing 1)
- PRKCB (protein kinase C beta)
- ARPC1A (actin related protein 2/3 complex subunit 1A)
- PRKCZ (protein kinase C zeta)
- GRIN2A (glutamate ionotropic receptor NMDA type subunit 2A)
- ACTR3B (actin related protein 3B)
- PRKD1 (protein kinase D1)
- ARPC1B (actin related protein 2/3 complex subunit 1B)
- HPCA (hippocalcin)
- PRKCH (protein kinase C eta)
- ADAM17 (ADAM metallopeptidase domain 17)
- GRIA4 (glutamate ionotropic receptor AMPA type subunit 4)
- PPP3CC (protein phosphatase 3 catalytic subunit gamma)
- AP2S1 (adaptor related protein complex 2 subunit sigma 1)
- EEF2K (eukaryotic elongation factor 2 kinase)
- GRM1 (glutamate metabotropic receptor 1)
- PRKCE (protein kinase C epsilon)
- ACTR2 (actin related protein 2)
- GRIA1 (glutamate ionotropic receptor AMPA type subunit 1)
- CALY (calcyon neuron specific vesicular protein)
- NSF (N-ethylmaleimide sensitive factor, vesicle fusing ATPase)
- MAP1B (microtubule associated protein 1B)
- ACTG1 (actin gamma 1)
- IQSEC1 (IQ motif and Sec7 domain ArfGEF 1)
- FMR1 (fragile X messenger ribonucleoprotein 1)
- ARPC3 (actin related protein 2/3 complex subunit 3)
- PPP1CC (protein phosphatase 1 catalytic subunit gamma)
- PRKD3 (protein kinase D3)
- ACTB (actin beta)
- ARC (activity regulated cytoskeleton associated protein)
- DNM2 (dynamin 2)
- AP2A1 (adaptor related protein complex 2 subunit alpha 1)
- ARPC5 (actin related protein 2/3 complex subunit 5)
- PICK1 (protein interacting with PRKCA 1)
- PLCB1 (phospholipase C beta 1)
- PLCB4 (phospholipase C beta 4)
- AP2B1 (adaptor related protein complex 2 subunit beta 1)
- EEF2 (eukaryotic translation elongation factor 2)
- RALBP1 (ralA binding protein 1)
- ARPC4 (actin related protein 2/3 complex subunit 4)
- PPP3CB (protein phosphatase 3 catalytic subunit beta)
- NPTX2 (neuronal pentraxin 2)
- AP2M1 (adaptor related protein complex 2 subunit mu 1)
- ARF6 (ARF GTPase 6)
- PRKCD (protein kinase C delta)
- NAPB (NSF attachment protein beta)
- CALM1 (calmodulin 1)
- PRKD2 (protein kinase D2)
- ITPR3 (inositol 1,4,5-trisphosphate receptor type 3)
- PPP2CB (protein phosphatase 2 catalytic subunit beta)
- SYNE1 (spectrin repeat containing nuclear envelope protein 1)
- SH3GL3 (SH3 domain containing GRB2 like 3, endophilin A3)
- AP2A2 (adaptor related protein complex 2 subunit alpha 2)
- CALM2 (calmodulin 2)
- CALM3 (calmodulin 3)
- GRIA2 (glutamate ionotropic receptor AMPA type subunit 2)
- NPTXR (neuronal pentraxin receptor)
- CLTA (clathrin light chain A)
- PRKCQ (protein kinase C theta)
- PPP3CA (protein phosphatase 3 catalytic subunit alpha)
- ITPR1 (inositol 1,4,5-trisphosphate receptor type 1)
- CLTB (clathrin light chain B)
- PRKCA (protein kinase C alpha)
- GRIN2D (glutamate ionotropic receptor NMDA type subunit 2D)
- ACTR3 (actin related protein 3)
- PRKCG (protein kinase C gamma)
- PLCB2 (phospholipase C beta 2)
- GRIN2B (glutamate ionotropic receptor NMDA type subunit 2B)
- PPP2CA (protein phosphatase 2 catalytic subunit alpha)
- PPP1R1A (protein phosphatase 1 regulatory inhibitor subunit 1A)
- GNAQ (G protein subunit alpha q)
- DLG4 (discs large MAGUK scaffold protein 4)

Gene set: Activity-dependent Synaptic AMPA Receptor Removal CHDI115
